Organism: Homo sapiens
Source: Harmonizome dataset NIBR DRUG-seq U2OS MoA Box Gene Expression Profiles
Set type: drug perturbation
Association: gene-drug perturbation associations by differential expression of gene following drug perturbation
Measurement: gene expression by RNA-seq

Increased expression (159):
FAU, S100A9, RPL35, ROMO1, RPLP1, RPL13A, RPS18, BLVRB, UBA52, LGALS1, MT2A, KRT17, ID1, SSR4, RPL37, GSTP1, ID3, NDUFB11, NDUFA11, RPS7, RPLP2, RPS21, COX6B1, COX5B, DDTL,
RPS29, RPS5, RPL28, RPL37A, UQCR10, COX6A1, RPS27, MT1E, S100A2, ELOB, RPS15A, RPS3, ECI1, RPS17, RPL38, RPS16, PSMB6, RPL18A, RPS15, NNMT, UQCR11, RPS10, COX8A, MRPL13, RPS9,
RPLP0, CRYAB, RPL32, RPL31, C5orf46, MYL12B, RPL10A, LOC112694756, RPL18, C12orf57, RNF181, ANAPC11, RPS14, LARP6, RPL36, TIMP1, ATP6V0B, RPSA, RSL24D1, ATP5MF, MZT2B, LAGE3, UBC, PSMB3, EIF4EBP1,
RPL34, RPL12, NME1-NME2, PRDX5, PFDN5, UQCRQ, C19orf33, PHPT1, VPS28, RPL35A, HSD17B10, WDR54, MRPL52, RUVBL2, NDUFC2, TMA7, COX7A2, UBL5, MRPL33, GAPDH, MRPL51, TPI1, NENF, MZT2A, ATP5F1E,
DDIT4, NDUFB7, GSTO1, SLC3A2, ATOX1, RPS11, ITM2C, TMSB10, NDUFA2, MRPL41, NDUFS8, TMBIM6, PAGE2B, POLR2G, FTL, POLR2I, MGST3, NDUFB9, BLOC1S1, CHCHD5, RPL7A, SMAD2, NDUFB4, GADD45GIP1, NAXE,
HSPB1, RPL15, TIMM10, MT1H, FIS1, OST4, COX7C, NOSIP, UPP1, NDUFS6, RPS12, UXT, CHURC1-FNTB, RPL27, BOLA2B, CLPTM1L, MDH2, ALKBH7, RPL8, TMEM9, DPM3, RPP21, NUPR1, HCFC1R1, CA9,
MRPL14, NME1, TSTD1, COX4I1, ZNHIT1, NDUFB8, GPX1, IL18, RPS2

Decreased expression (26):
- MCM3 (minichromosome maintenance complex component 3)
- DHRS2 (dehydrogenase/reductase 2)
- PKM (pyruvate kinase M1/2)
- STIP1 (stress induced phosphoprotein 1)
- PPM1G (protein phosphatase, Mg2+/Mn2+ dependent 1G)
- HSPA1A (heat shock protein family A (Hsp70) member 1A)
- SPARC (secreted protein acidic and cysteine rich)
- ZSCAN18 (zinc finger and SCAN domain containing 18)
- HNRNPAB (heterogeneous nuclear ribonucleoprotein A/B)
- LRRC37B (leucine rich repeat containing 37B)
- PHGDH (phosphoglycerate dehydrogenase)
- ADI1 (acireductone dioxygenase 1)
- DNAJC5 (DnaJ heat shock protein family (Hsp40) member C5)
- HNRNPA2B1 (heterogeneous nuclear ribonucleoprotein A2/B1)
- KPNA6 (karyopherin subunit alpha 6)
- PCBP1 (poly(rC) binding protein 1)
- EWSR1 (EWS RNA binding protein 1)
- ACTN4 (actinin alpha 4)
- ZNHIT6 (zinc finger HIT-type containing 6)
- ELAC2 (elaC ribonuclease Z 2)
- KPNB1 (karyopherin subunit beta 1)
- NFKBIA (NFKB inhibitor alpha)
- SREBF1 (sterol regulatory element binding transcription factor 1)
- CHST14 (carbohydrate sulfotransferase 14)
- CTCF (CCCTC-binding factor)
- TARDBP (TAR DNA binding protein)

Gene list: BE-48-IT75_10uM
Dose=10uM (Novartis)
